Gene set: GSE193258,GSE193259 9 V 14 OSIMERTINIB HUMAN
Species: Homo sapiens
Database: Enrichr library RummaGEO DrugPerturbations 2025
Study: GSE193258, GSE193259
Set type: genes differentially expressed after treatment with a drug or compound
Resource: https://rummageo.com/

Up-regulated or higher (921):
RAB27B, SLC49A4, MAP1LC3C, SLC35D2, PUM1, BACE1, RNF44, ZER1, MMAB, TAPBP, DIO2, KIF3B, UNC13D, IGSF9B, CHORDC1, MIB2, FAM89B, PCDHB8, CATSPERD, NTN1, RNF122, SPSB3, TRIM56, TOM1, MARK4,
CCDC80, BRIP1, PLXNA3, KDM5A, HTR1D, VAT1, MNT, TNFSF13, PSG8, MMP12, STAT3, ST6GAL1, SDC4, DECR2, PHETA1, CRTAC1, ANKRD13B, MTMR3, H2AC21, ZNF3, SEC14L2, PGM2L1, BACH2, BTG1, FAR2,
MARCKSL1, FAM234A, DNAJB9, DMAP1, MBTPS1, EPHB2, THOC5, NAV2, H1-2, CDK20, GAS2, POFUT2, ITFG1, AK8, ADGRG7, FURIN, GAL3ST4, INPP5K, TEPSIN, SOD2, DDX19B, SNX33, ZFTA, LTA, IGSF9,
TEAD2, PGAP3, DBN1, CALCOCO1, GTF2I, JUP, DNMT3A, MARCHF3, APPL2, H3C7, TPGS1, LAPTM4A, PIWIL4, IQSEC1, CERS2, H2AC6, TKT, TAB3, ARSA, OCIAD2, PLXNB1, MYD88, CYB5R1, PLEKHO1, CATSPERG,
PTGFRN, ARHGEF18, PRKCZ, LRRIQ1, PSMB10, BBC3, DENND2A, ASPDH, AOC2, DNAI2, TXK, GBA2, SYT7, GPSM1, DOCK3, MYH14, ZBTB42, TRPV1, FRAT2, INO80B, RALGAPA2, AHR, WDR45, PKHD1, PCDHA3,
ALPK3, SCIN, TMUB2, MYL4, TSPAN12, PLSCR4, TTLL11, TPCN1, RIGI, HDAC10, DNAJB2, CTIF, PCDHGA10, IL13RA1, KLC4, MEX3B, AKAP3, PRAF2, PLD2, CST3, CGNL1, TNNI3, NEDD9, PCDHB11, LMO7,
QARS1, KIDINS220, GSTM4, THEMIS2, OBSL1, DSC3, DAPP1, PLCG1, ZNF84, GLUL, TRAPPC14, TMEM59, TP53, VPS28, LZTS3, WDR13, MFSD6, PLD5, CCDC6, RAB15, RAP2B, RING1, VPS13B, MLLT6, CAPN3,
ZNF581, ERBB4, DENND3, FBLIM1, CSF2RA, CPLANE1, CDHR2, PARP3, CXCL10, GLI4, TP53INP2, IL23A, SLC20A2, MEF2D, SLC4A3, AKAP9, WDR35, SLC8B1, FNDC3B, HCAR1, DUSP8, SMPDL3B, KIFC2, CUTA, ETV6,
TUBA1A, UBXN6, GRIP2, PSEN1, MYCBP2, TP53I3, AHNAK2, ANKDD1B, MDGA1, SHISA5, H2BC21, PSG5, SNAP23, INPPL1, TMEM63C, GLIS3, CTXN1, GULP1, FTH1, ZNF596, NKPD1, COL17A1, RBMS2, SGSH, HPS1,
PPARA, HECW2, DCAF11, SLC12A6, ALDH3B1, PCDHGB7, NFKBIA, YIPF3, EPSTI1, ABCC5, PATZ1, NCOA1, FRMPD3, C1orf54, LRRC24, AFDN, CXCL9, ACP2, CD47, CUEDC1, ARID5B, GPRIN2, EPPK1, FILIP1L, HIP1R,
ZKSCAN1, PCDH11Y, HGSNAT, SNN, STX7, H2AC25, DUSP22, RUFY1, PDLIM5, TMEM86A, AMOTL1, SMPDL3A, LDB2, ACOT8, FAM229A, WBP1, RAB5B, LMF1, LMTK2, CTSA, KIF3C, SIRT2, DAAM1, CTHRC1, IDUA,
RGS12, GRN, SLC35H1, APBB1, NUB1, CUX1, IYD, H2BC12, CPE, STK38, ANAPC2, ZNF33B, RERG, ATG14, ARNT2, SLC41A2, GLIPR2, GMIP, PEX16, PNPLA6, GALC, CXCL11, CLEC5A, PDPK1, DOK7,
NAGK, PCSK6, GNS, TBKBP1, CCN5, DISP3, DBH, TLR7, ZBTB41, SLC26A1, TRIM23, ZNF428, TOLLIP, NTN4, SHOC1, RNPEPL1, TANC2, TRAK2, GSTK1, PPP1R13L, MAP2K5, CELSR3, TRIM4, NDST2, CYP2E1,
NIPAL2, IGF1R, RBMS3, CEMIP2, ENDOV, FLRT3, B4GALNT2, OS9, CTDSP1, TMEM87B, ZNF646, WIPI2, INAVA, VPS41, ARHGAP42, C1S, AKAP5, GLRB, KDM7A, KIAA1217, GRAMD4, ALKBH7, NEBL, CYBC1, IRF6,
REPS2, KIAA0319L, FBXW8, CLDN4, FAXC, ZNF532, BRD3, DDX60L, CDKN2B, ZNF496, GPR137, ROS1, TCEAL1, LTB4R, FOXO4, TMEM127, RBPMS, OGT, TMCO4, GTF2IRD2B, TRAPPC9, FHIP2B, KDM6B, CDC14A, SLC16A8,
ST6GALNAC5, IDNK, DOCK1, MFGE8, TGFB2, MARVELD1, SLC25A23, FAAH2, LEPROT, TPTEP2-CSNK1E, SEC31B, ZNF713, PAFAH1B3, SPINT1, CCDC9B, ZSCAN16, PERCC1, SFXN3, HAPLN4, ZFP36L1, SYTL2, CXCL16, BICC1, ZNF219, RAB11FIP3,
ALS2CL, FMN1, FRAS1, SPARC, UBE2H, CCDC149, POLL, PLSCR3, WDR11, RAB17, TMEM254, ARMCX5-GPRASP2, GAB2, AFAP1, SKIL, TMBIM4, VTCN1, SLC17A5, TBC1D9, CTSO, TIMP2, FNDC3A, IQCN, SLPI, ARHGAP9,
VPS9D1, SVIL, ANKRD1, NUMA1, VSIG10, PCGF3, VWA5A, DMWD, BMPR2, USP20, WASHC2C, OR5K2, DNAAF1, BCL6, UPK3BL1, MAN2B1, ELMO3, TMEM87A, DRC3, IFNGR2, PCDHGA7, CTTNBP2NL, NABP1, PTPRK, PLPP6,
FSTL1, BCAS3, MYO6, ANO9, RBP1, CCNI, RAB11FIP1, MTCL3, SNX19, RHBDL1, ARHGEF17, TFPI, SUSD6, F8, MARCHF2, RCN1, ZNFX1, MEGF9, PRKRIP1, LACTB2, CDIPT, ZNF117, SMPD1, LMO2, RB1CC1,
NAIP, ABCB1, SNX15, CLDN1, ZBTB48, COL28A1, TMTC4, SLC23A3, CFAP53, IFT43, SCO2, DYSF, GARRE1, FHDC1, BBS12, WNT11, LIMD2, SLFN5, LPAR2, EXOC7, TSPAN6, ZNF316, DVL3, PXDC1, LBX2,
DAPK1, TBCEL, ZBTB46, ARSD, NINJ1, HSPB8, HLA-E, CCDC136, AOC3, ARSL, NCOA7, ZNF282, HOMER3, RERE, PDLIM1, MBNL2, SLC12A7, STAT2, LRRC56, CLIP4, CSGALNACT1, TSC2, SH3PXD2A, THSD4, FCGBP,
ZFP41, CCNL2, ACAD10, SLC12A9, VSIR, CORO1B, SECISBP2L, CDKN1C, FBXL17, MORC2, TOR1AIP2, CLCN3, EHD3, GABARAP, PHLDB1, SIRT5, CCDC159, TACSTD2, ZNF32, KLHDC8B, GPC2, MED12, HS1BP3, SLC45A4, GJB7,
SEZ6L2, NOA1, CYTIP, RNF19A, FGFRL1, PCDHB10, UBXN1, PTPRE, GPR153, LGALS9, SFTPA2, PNPLA7, ZNF629, HPSE, MGAT4B, AP1M2, WDR81, HEPHL1, LANCL3, IGBP1, SH2B1, ZNF548, TMEM44, CTSF, DHRS12,
EPHX1, ENPEP, UBE3B, IDO1, NCSTN, EYA1, TMPRSS13, CYTH2, NR1D2, NAALADL2, BBS1, FZD9, LURAP1L, ZBTB10, FBXO38, TMEM38A, WDTC1, CNGA3, TRAK1, SLC25A29, CCDC71L, BMP1, MXD4, SLC29A3, GIT1,
PDE5A, ZNF358, MYO5B, UBN2, CYB5A, MAN2B2, ORMDL3, PTGES, HLA-C, MX2, LIMD1, DNAH5, CYB561D1, ATP9A, SLC15A3, TMED4, CCDC102A, FAT4, BBOF1, CRB3, WIPI1, NDRG4, SLCO5A1, ALAD, ATP10D,
GNG13, KLRC3, NAV1, USP49, RHOQ, VNN2, PLA2G4C, TRANK1, CARD16, CNPPD1, TAPBPL, TTC17, PPIAL4G, AP4M1, TUT7, ZNF74, SLC5A9, ERLIN2, SCUBE3, AGO4, ZC3H7B, CIMAP3, H2BC5, CXCL1, VWA2,
CACNB3, PAX8, PMEPA1, SOX4, PML, CEACAM19, TNFSF11, TMEM132A, TSGA10, GPR137B, GATAD1, OLFML2A, CTDSP2, GPR107, PDGFD, NPEPL1, RHBDF1, WWC3, HOXC10, BFAR, RAP1GAP2, FMNL2, EXT1, TP53INP1, GSTP1,
ANKRD44, BEND7, CLN3, THSD7A, CARD6, HADHB, TMEM150A, HSPBAP1, CORIN, CPEB2, ERGIC3, STAU1, RHOBTB1, KLF3, FGD3, COL18A1, ARVCF, APLP2, ADCY9, PCDHA11, MAPK8IP1, PAPLN, SH3D19, GDNF, GALNT11,
FPR1, PRKAB1, TRAM1, GNPTG, RIN3, TMEM102, RNF144B, SYNPO2, KLF11, RETSAT, TAF1C, OSGIN2, PCDHB2, ZNF827, MIMS2, PCDHGB2, FAM174A, LGALS12, METRNL, PCDHB14, PLIN4, ZNF426, C10orf95, WDR48, SECTM1,
CSNK1E, EDEM2, ZNF19, TMEM106B, TBC1D5, CTSH, SPACA9, ANOS1, CHMP1B, SLC26A11, MICAL1, ANKRD10, PHF14, RHOBTB3, EDN1, EDIL3, H3-7, ZNF737, CD37, CD24, ZSWIM8, C6orf89, STK38L, KCNK15, PELI1,
HOXC9, ZBTB39, HECA, C11orf52, CASTOR2, LASP1NB, SNX30, STBD1, PLEKHA6, CCDC74A, SYNPO, TNS3, SERINC3, VGLL4, NALF1, RNF207, PLEKHM3, RND1, FOXD4L4, KLF13, ITGAV, PIK3IP1, LYPD1, ABCA3, TRPV4,
MZF1, RAB13, SLC35E2B, BEX4, ASAH1, CHST12, DEPP1, LPP, FNDC4, LRFN3, PLEKHG5, PERP, MAVS, PROS1, KRTAP5-10, EGFL7, ACAP3, ABI3BP, HDAC7, PTPN21, HHAT, PCBP4, PON2, ULK1, TMTC2,
ZSCAN9, AKAP17A, GPX4, ZNF517, PCDHGA1, HEXD, SEMA3A, HECTD4, NBPF11, LRP10, OCLN, LTB4R2, NISCH, MAPK8IP3, KCNH1, ARHGAP31, ZHX2, AHCYL2, TPRA1, HEG1, SIN3B, HFE, FGD4, RHBDD2, NATD1,
NLGN3, SLC16A7, ZNF783, PCDHB12, NFKBIL1, TMEM260, CCDC92, HPS4, RNF213, PEX6, SLC44A3, CFLAR, BSDC1, FNDC1, TRIM44, OSER1, BRPF3, KLHDC7B, DMPK, AVIL, ABHD4, BFSP1, ACRBP, NCK2, ITGB8,
ZNF362, PUS10, GABRD, MYO7B, BAAT, H2AC19, HORMAD1, SERINC2, SYT14, CHMP4B, ASAP3, KLHL5, INPP4B, CTSS, ODAD4, UNC79, USP54, ALDH5A1, ARHGAP24, ZNF641, ZFTRAF1, IGF2R, ZNF618, CROCC, IRGQ,
SYF2, SP8, ZBED3, TRAFD1, RAB11FIP4, TPRN, CPEB4, MAPK8IP2, GEMIN8, COL11A2, SHANK2, CTSB, PNPLA2, NXN, DLGAP4, BRD3OS, GIMAP2, ERMAP, CACFD1, UBL3, WASL, SLC4A11, NKIRAS2, NPEPPS, HCST,
JUND, STAT6, GBP2, APP, TTLL1, ZNF561, C1QTNF6, CD55, NREP, ARRB1, DUSP16, PGBD5, URGCP-MRPS24, SELENOP, NEO1, N4BP2, CXCL8, DOP1A, TFAP2C, EFNA1, WDR6

Down-regulated or lower (1013):
TUBG1 HPS3 ZNF680 ANKZF1 FANCB KNL1 ARHGAP29 MTARC1 TAF15 PNPO CRABP2 KIF23 XRCC4 NAA15 GPATCH11 PRPS2 EIF3M UBE2S TMED8 HPRT1 ELOVL6 CHAF1B FAH FAM216A GART
RAD23A SAP130 LRR1 HRNR RAB33B FKBP3 STIL SUMO2 SPIN4 GTF3A RRM1 TCEAL6 BUB1 PTGR3 HMGN2 SPAG5 TRMU TBC1D31 MIS18BP1 HAUS3 AHNAK R3HCC1L TIAM1 PFN2 TCOF1
UBA2 GINS2 DEPDC1B MDH1 AIFM1 ERG28 DAZAP1 KIF22 PIF1 ZNF143 NT5E LRIG1 PRC1 PPWD1 RAD54B STIP1 PTMA PRKDC ESCO2 COQ3 RMI2 DUS4L-BCAP29 PSMC6 ATAD2 SEMA3C
HILPDA RFC4 MCM8 RNF212 FBXO4 ARL6IP6 PDXDC1 HDGF CALM3 SPRED3 SSRP1 CDCA8 CEP15 CEP350 CDCA5 ODF2 CHD1L TERT NCAPG2 UBE2E3 PLP2 PYGL CPAP ORC5 KIF18A
ATPAF1 PLCB3 KIF18B KDELR2 CDT1 POLA2 EXO1 PSMA1 SLFN13 POGLUT3 POLK BEX3 CWC22 TMEM97 RRM2 NUP62CL NSMCE4A THOP1 EPRS1 TNNC1 SUZ12 POU2F1 RAD54L ZNF530 SHQ1
CNOT6L CKAP2 SEC61G STOML2 ZGRF1 DNMT1 NEIL3 ABCB9 NEDD1 LSM3 TXN2 ATG4C LDHB ZNF700 ZNF100 PCNA RHNO1 LAGE3 GPHN MAPK9 MRPL11 SMC3 DBI SPRED1 POC5
RFX7 XRCC2 ZNF331 DHDDS GINS1 SF3B3 NEMP1 ZUP1 SMAD5 IPO8 PKIB PGAM4 CDC20 PRDX3 SLC19A1 SMAP2 POLD1 ZNF395 GPR180 STRIP2 PDPK1 NAT8 ZMYM1 SRGAP2C ZNF706
STC1 AREG TACC3 CENPE MYEOV MALL RANBP1 KCTD14 GMNN SLC16A3 DPEP2 SOAT1 COXFA4 METAP1 CCT8 CDC6 C5orf34 CDC27 GINS4 TOPBP1 RLF CDKN3 MDGA2 FAM199X BLID
TRIM6-TRIM34 EIF2B3 UQCRH STMN3 ASPM GPN3 POLD3 RNF26 RBL1 WDHD1 NCAPD2 ATAD5 RNF8 CENPX HMCES PSMA4 TRAP1 LEO1 RFC2 SMOX PIP4K2A CDKN2C TFB1M BOLA3 TMPO
CDCA7 NUP43 BRMS1L PRDX1 LSM4 SNRPG CDK16 CRLF3 FANCM SLC25A30 GLOD4 CIP2A ZNF138 METTL4 RTTN BRD8 CENPO MCFD2 TXNDC12 MRPS15 CSTB KIF11 CGAS WBP11 SCLT1
PRDM10 HSPA1A ANKRD18B PSMA6 LNP1 FANCD2 SLF2 PTGS1 CEP55 PKNOX1 THOC3 HNRNPUL2 PSMA3 GPR3 SAPCD2 BNIP3L LBR CHRAC1 UGP2 BRCA1 ACBD7 NDUFAB1 DYNC2H1 TPI1 MDC1
MBD4 STK26 FKBP5 FAM161A MST1R YY1AP1 COPRS SNAI1 NUSAP1 SKA1 ZNF257 SDHAF3 CEP78 POP5 ADGRE5 PPIH COPS6 HYLS1 EIF5AL1 MNS1 PTGES3 AURKA MRPL40 DDX55 SF3B6
CENPL SMU1 ANLN ACOT7 TYMS CEP57L1 C21orf58 PAICS VPS29 CTNNB1 PGP UQCC2 RHPN2 SNRPA1 ACO1 CCNB1 KDM4D UXT AFG2A GOLGA8F TTK MCM4 FANCA MED12 LOC112694756
DCPS CCDC88A SNAPC1 DNAJC8 HSP90B1 SMC4 ASF1B CBX3 HSD17B12 ATP5PF TIMELESS NSD2 ELOVL5 PSMD6 PKMYT1 SLC25A2 PTTG1 RELCH NUP155 DTL AP3M2 ORC3 HBS1L USP1 BAG4
CCDC167 PSMD10 FGFBP1 PRR11 NAA40 UNG U2SURP RAD51 REXO2 SNRPF IBTK TOP1 KIF4A MT1A NUP205 BAIAP2L1 JADE2 PBK GEMIN2 NTAQ1 ZNF718 UBA5 GAPDH ANP32A SLC5A3
LSM7 SGO2 XRCC3 LDHA TBC1D4 PRTFDC1 EREG MTFR2 KIF2C RAD51AP1 HELLS ECT2 RBBP7 NUDT1 DNAJC9 TTF2 FAM162A E2F7 FBXO5 PPFIA4 SPC25 PI4K2B GTF2E2 ESPL1 MIS18A
MCM6 SUGP2 H2AX LDLR PDIA6 HNRNPA3 FANCI YARS1 DEPDC1 DNAJC19 MAD2L1 ITGA6 PRRC2A CKS2 CMSS1 CAND1 AURKB SHMT1 RIMKLA STX6 CENPP ABCB10 SNRPA CTSL GSTCD
IARS2 SEC23A ATP5MC1 PSMC1 ZWILCH TFAM ATP5IF1 FRRS1 DUT RGS3 MYCBP REXO5 HMGB2 ERO1A DRAP1 TUBA1B ATP5F1D BANF1 REEP4 ANP32E CTNNBL1 VDAC3 SRPK1 SRPK2 MAP2K1
RBX1 DCLRE1B KCNMA1 HSDL2 GLRX5 AHCTF1 TAF1A DSCC1 FAM111B TPD52 GLO1 CDIN1 CEP295 CIAO2A RPE E2F1 UQCRC2 CHST1 MTHFD2 PARP2 GAS2L3 FOSL1 CCNB2 NDUFB8 BZW1
ARLN FKBP1A SKA2 SRP68 UBE2T PRIMPOL EXOSC8 POLE TRAIP MKI67 CENPN PRMT3 MTCH2 LIN9 CHST4 RB1 BORA PRSS3 SFXN5 NAE1 HSPA4L FAM81A HMBS RPL39L PIGU
ITGB3BP RUVBL2 ZNF273 WDFY1 CKS1B MTRFR CNTROB SGO1 TMEM263 NDC80 UCK2 GIGYF2 CDC7 VLDLR NUP37 DSN1 PHF19 POLD2 MRE11 SH3D19 MTFR1 MSH6 ETFA CASP8 B3GALT5
SMC1A CENPQ MGST1 BUB1B NUF2 INCENP PDS5B PPP1R14B CCSAP SIGMAR1 ITPRID2 GNPDA1 SAP30 TADA1 NASP ZNF684 MZT1 SNX5 UBR7 SEPTIN8 CENPW PIAS2 FAM111A P4HA1 HMGB3
MCC CEP192 TOR3A AP2S1 ARHGAP19 KIF15 TUBGCP5 AEBP2 NRGN ARPC2 XRCC6 TCEA1 CDC25C FARSB SLC2A4RG CELF2 GALNT3 DEK SFR1 THUMPD3 MYH16 NDUFA12 GALP SLC35E3 PMS1
TXNDC17 CEP128 ZNF488 ARPC5L E2F8 CBR1 DARS1 MRPL18 POLR2G ERI1 MSH2 MASTL TIPE1 FOXL1 BARD1 MYBL2 NDUFA6 ADCY8 FANCE FBXO17 DHRS11 MAP3K20 SART3 HROB PIMREG
SCML1 ERH WDR41 CBX1 CDCA2 RAD21 C11orf68 HMGN1 DONSON SUMO1 PLOD2 SYNGAP1 PRIM1 SASS6 LRPPRC CHEK1 LMAN1 PHLPP1 PCLAF GTSE1 CCDC34 HNRNPA2B1 PLK1 CCDC82 POLA1
HMGA1 LRRC40 HAT1 C17orf58 KIFC1 HASPIN CKAP2L CCDC77 CATSPERT SLIRP RNF168 LIN54 HSPD1 EMC9 FRG1 TAF5 ENO1 DHFR KANSL1 RUMY1 RLIM CCNF RCOR1 HPCAL1 BNIP3
SPC24 TAMM41 COX7B XIRP2 NCAPH ERMP1 RFC5 DCLRE1A MRPS22 CALM2 MMS22L IARS1 ZNF165 SNX25 IPO9 PLK4 PPP2R2A PKN3 PLIN2 TCERG1 FOXRED1 ZNF732 PFDN2 SACK1D SIKE1
PSMB2 LSM12 KIF24 HIF1A TRIP13 POLR1B POLE2 BTG3 MTDH VEGFA ZNF85 TMED10 TROAP EIF2S2 H2AZ1 MCM5 C18orf54 C4orf46 KNSTRN GOLT1A ERCC6L IMMT ARL4C ADCY7 NME7
SPCS2 POLR1A FIRRM LAS1L CCNYL1 RTKN2 NFIA HMGB1 CDC45 KNTC1 ZWINT CENPK TSFM PDZD2 RIDA NDUFAF2 WDR76 ARL6IP1 JPT1 LRP8 EME1 GNPNAT1 NOP10 ARHGAP11A GEN1
LPCAT3 TK1 PSAT1 LSM5 LARS1 LMNB1 CENPH ABTB3 RTEL1 SKA3 FXYD5 TONSL MGME1 CCNA2 CHTF18 TAC4 TUBB DUSP6 HMMR MCM7 NPAT NDC1 MEA1 INTS6 NIF3L1
RFWD3 APPL1 PPARG ZNF107 THOC1 CKAP5 MPHOSPH9 CHCHD10 SLX4 ORC6 CDK5RAP2 SLF1 FHOD1 HAUS8 KRT18 ECI2 USP37 OSBP ANP32B CDK2 KDM1A ZNF695 MND1 OIP5 SRP72
CHAF1A KALRN CDC42EP4 BUD23 DCAF15 BLM DNMBP CACYBP SMC6 CPSF3 GGCT EZH2 AGPAT5 GALE SPDL1 FIP1L1 MTFP1 ARL4D CENPF TPR EGLN3 SCGB3A2 RFT1 PARK7 UBE2C
NUCKS1 BSPRY CASK EPB41L4B TP53RK TSPAN13 MELK ZNF569 PFN1 TEDC1 BRCA2 HPDL DBF4 LMNB2 MLKL RNF10 PRIM2 CENPU DARS2 POLH PIK3R4 CENPM HJURP CSTF3 AMPD3
FCF1 SIX1 SLCO4A1 PPP2R5D PSIP1 PRKAA2 UBE2E2 MRPL24 IQGAP3 GPSM2 SNRPD2 PGK1 LRIF1 SLC25A15 EPB41L2 SEPHS1 TPX2 COIL TICRR MRPL16 NUDCD2 DBF4B ARHGAP18 R3HDM1 DDHD2
XPO7 CENPA RINT1 DLGAP5 UBASH3B ETV5 MPV17 PDIA4 CUTC RDH11 FANCG ENG SLC25A11 ZNF367 ATP5F1A TOMM34 TNFRSF6B GPAT3 SMTN HAUS6 NCAPG NEK2 NRDC FN3KRP KIF14
NUP98 MORF4L2 LONP1 CBX5 NCAPD3 ZNF738 ATP5PO CCP110 ATP5MC3 RUMY2 ENO2 KPNA2 CENPI CDK11B TEDC2 TMEM106C CLTC XPOT CDCA3 RFC3 HSP90AA1 SLC7A8 COX6B2 ETV4 TOMM5
PGM1 NARS1 ANAPC1 AK2 DDIAS CCDC15 CCDC18 GLDC UHRF1 INSIG2 NHERF1 DCK CEP85 MCM3 RECQL4 RACGAP1 C12orf75 TGM2 RMI1 PSMA2 UACA ERLIN1 HDAC1 SRBD1 GMPS
HIRIP3 RUMY4 OAS3 PCDHB11 TMA16 VDAC1 NUP107 DDX11 EED HAUS1 BCL2L12 PHLDA1 PAK4 ZNF121 GBE1 PSRC1 BIRC5 KIAA0586 CNOT1 KIF20A ABHD10 CCND1 SHCBP1 DNAJB1 FOXM1
FAF1 NDUFS7 HSP90AB1 PSMD14 ZNF730 COA1 DNA2 PARPBP SRSF9 MPRIP CYB5R5 SLC25A36 HAUS7 MYH10 ZNF66 TOP2A MLH1 TIMM10 G2E3 UPF3B VRK1 MCM10 CSNK2A2 CMAS UCHL5
ARFRP1 COX7A2 EMP1 MTBP SLTM TUBB4B AHSA1 FBL TPGS2 KIF20B ATP5PD TECR ARHGEF39 INTS2 LYAR CSE1L MANF PPIA AKIRIN2 PPA2 CYB5B PLGRKT RFFL MLF2 CDK1
PFKFB4 EIF4EBP1 PHIP RPA3 MRPS6 RNASEH2A RUMY3 TTI1 NDUFS5 POC1A TBL1XR1 CTDSPL2 NUP85
